AF-62-PI84_0.1uM
Homo sapiens, Harmonizome dataset NIBR DRUG-seq U2OS MoA Box Gene Expression Profiles

Dose=0.1uM, Ethanone, 1-[1,1'-biphenyl]-4-yl-2-(1H-1,2,4-triazol-1-yl)-, Heme Oxygenase 1 (HO-1) Inhibitors targeting HMOX1 (Novartis, 13603196)

Link: https://pubchem.ncbi.nlm.nih.gov/compound/13603196
Set type: drug perturbation
Association: gene-drug perturbation associations by differential expression of gene following drug perturbation
Measurement: gene expression by RNA-seq

Increased expression (4):
- BLVRB (biliverdin reductase B)
- RPLP2 (ribosomal protein lateral stalk subunit P2)
- ROMO1 (reactive oxygen species modulator 1)
- GPX4 (glutathione peroxidase 4)

Decreased expression (1):
SRPX2
